LJP005 MCF10A 3H-PF-431396-10
Homo sapiens, Enrichr library LINCS L1000 Chem Pert

Set type: genes differentially expressed after treatment with a drug or compound
Resource: https://clue.io/

Up-regulated or higher (42):
ADK ALCAM ATP6AP1 BBLN BNIP3L CD47 CDH1 CETN2 CFB COL1A2 COL3A1 COMMD8 CRYAB DNAJC12 EIF5A HOXC10 IFI6 IFITM1 IGFBP3 IGFBP5 LAGE3 MINDY1 MT1F NMU NPR3
NREP OSBPL9 PLBD1 PLCB4 PLSCR3 PSPH QPRT SDC2 SERPINE2 SORD TFPI THBS2 THY1 TPGS2 TUSC3 VIM ZSCAN18

Down-regulated or lower (132):
- SNAI2 (snail family transcriptional repressor 2)
- TIPARP (TCDD inducible poly(ADP-ribose) polymerase)
- IRS2 (insulin receptor substrate 2)
- KRT23 (keratin 23)
- ZFAND5 (zinc finger AN1-type containing 5)
- CEBPB (CCAAT enhancer binding protein beta)
- HES1 (hes family bHLH transcription factor 1)
- NET1 (neuroepithelial cell transforming 1)
- ZCCHC2 (zinc finger CCHC-type containing 2)
- ZFP36L1 (ZFP36 like 1 zinc finger CCCH-type)
- S100A8 (S100 calcium binding protein A8)
- VEZF1 (vascular endothelial zinc finger 1)
- DST (dystonin)
- ETV5 (ETS variant transcription factor 5)
- ADRB2 (adrenoceptor beta 2)
- DDIT4 (DNA damage inducible transcript 4)
- SAP30 (Sin3A associated protein 30)
- SCGB2A2 (secretoglobin family 2A member 2)
- XBP1 (X-box binding protein 1)
- TSC22D2 (TSC22 domain family member 2)
- ADO (2-aminoethanethiol dioxygenase)
- B4GALT5 (beta-1,4-galactosyltransferase 5)
- FASTKD5 (FASTK mitochondrial RNA regulator 5)
- JUNB (JunB proto-oncogene, AP-1 transcription factor subunit)
- PFKFB3 (6-phosphofructo-2-kinase/fructose-2,6-biphosphatase 3)
- SUZ12 (SUZ12 polycomb repressive complex 2 subunit)
- PIK3R1 (phosphoinositide-3-kinase regulatory subunit 1)
- IER5 (immediate early response 5)
- SPRY2 (sprouty RTK signaling antagonist 2)
- NGDN (neuroguidin)
- ZFP36L2 (ZFP36 like 2 zinc finger CCCH-type)
- MYC (MYC proto-oncogene, bHLH transcription factor)
- MCL1 (MCL1 apoptosis regulator, BCL2 family member)
- MED17 (mediator complex subunit 17)
- DEPP1 (DEPP autophagy regulator 1)
- JMJD6 (jumonji domain containing 6, arginine demethylase and lysine hydroxylase)
- MAFF (MAF bZIP transcription factor F)
- F3 (coagulation factor III, tissue factor)
- NXT1 (nuclear transport factor 2 like export factor 1)
- NUP153 (nucleoporin 153)
- KEAP1 (kelch like ECH associated protein 1)
- NCK1 (NCK adaptor protein 1)
- IER2 (immediate early response 2)
- FOXO1 (forkhead box O1)
- CITED2 (Cbp/p300 interacting transactivator with ED-rich tail 2)
- MAPK6 (mitogen-activated protein kinase 6)
- SIK1 (salt inducible kinase 1)
- DKK1 (dickkopf Wnt signaling pathway inhibitor 1)
- TGIF1 (TGFB induced factor homeobox 1)
- SCGB2A1 (secretoglobin family 2A member 1)
- MID1IP1 (MID1 interacting protein 1)
- FKBP5 (FKBP prolyl isomerase 5)
- POLR1C (RNA polymerase I and III subunit C)
- ZCCHC8 (zinc finger CCHC-type containing 8)
- GSPT2 (G1 to S phase transition 2)
- SRSF7 (serine and arginine rich splicing factor 7)
- EIF5 (eukaryotic translation initiation factor 5)
- ALDH1A1 (aldehyde dehydrogenase 1 family member A1)
- TGFBR3 (transforming growth factor beta receptor 3)
- WIPF2 (WAS/WASL interacting protein family member 2)
- FZD7 (frizzled class receptor 7)
- SLC30A1 (solute carrier family 30 member 1)
- DUSP4 (dual specificity phosphatase 4)
- ZBTB16 (zinc finger and BTB domain containing 16)
- S100P (S100 calcium binding protein P)
- JUN (Jun proto-oncogene, AP-1 transcription factor subunit)
- AREG (amphiregulin)
- RAP2B (RAP2B, member of RAS oncogene family)
- RNF128 (ring finger protein 128)
- CKS2 (CDC28 protein kinase regulatory subunit 2)
- PDGFA (platelet derived growth factor subunit A)
- NFKBIA (NFKB inhibitor alpha)
- DYRK2 (dual specificity tyrosine phosphorylation regulated kinase 2)
- TSKU (tsukushi, small leucine rich proteoglycan)
- CDKN1B (cyclin dependent kinase inhibitor 1B)
- SUV39H1 (SUV39H1 histone lysine methyltransferase)
- ADM (adrenomedullin)
- SOX9 (SRY-box transcription factor 9)
- HSPA8 (heat shock protein family A (Hsp70) member 8)
- CHERP (calcium homeostasis endoplasmic reticulum protein)
- DNAJB1 (DnaJ heat shock protein family (Hsp40) member B1)
- SESN1 (sestrin 1)
- FOSL1 (FOS like 1, AP-1 transcription factor subunit)
- DUSP5 (dual specificity phosphatase 5)
- PLIN2 (perilipin 2)
- NRIP1 (nuclear receptor interacting protein 1)
- SPP1 (secreted phosphoprotein 1)
- PTPRO (protein tyrosine phosphatase receptor type O)
- KLHL21 (kelch like family member 21)
- ETS2 (ETS proto-oncogene 2, transcription factor)
- WEE1 (WEE1 G2 checkpoint kinase)
- SRGN (serglycin)
- CDC42EP4 (CDC42 effector protein 4)
- COIL (coilin)
- KLF10 (KLF transcription factor 10)
- NOP56 (NOP56 ribonucleoprotein)
- DUSP6 (dual specificity phosphatase 6)
- TOB2 (transducer of ERBB2, 2)
- ARID4B (AT-rich interaction domain 4B)
- MAD2L1BP (MAD2L1 binding protein)
- CCNL1 (cyclin L1)
- SMAD7 (SMAD family member 7)
- HOXA5 (homeobox A5)
- RPP38 (ribonuclease P/MRP subunit p38)
- BTG1 (BTG anti-proliferation factor 1)
- SLC38A2 (solute carrier family 38 member 2)
- PLAGL2 (PLAG1 like zinc finger 2)
- KRT13 (keratin 13)
- KRT15 (keratin 15)
- RBM15 (RNA binding motif protein 15)
- GADD45A (growth arrest and DNA damage inducible alpha)
- GADD45B (growth arrest and DNA damage inducible beta)
- JAG1 (jagged canonical Notch ligand 1)
- LTF (lactotransferrin)
- ZFP36 (ZFP36 zinc finger CCCH-type)
- CDCA4 (cell division cycle associated 4)
- PHLDA1 (pleckstrin homology like domain family A member 1)
- CNOT4 (CCR4-NOT transcription complex subunit 4)
- HSPH1 (heat shock protein family H (Hsp110) member 1)
- RGS2 (regulator of G protein signaling 2)
- BAG5 (BAG cochaperone 5)
- CCNF (cyclin F)
- NFIL3 (nuclear factor, interleukin 3 regulated)
- SCGB1D2 (secretoglobin family 1D member 2)
- FOXC1 (forkhead box C1)
- TP53BP2 (tumor protein p53 binding protein 2)
- SGK1 (serum/glucocorticoid regulated kinase 1)
- YTHDF1 (YTH N6-methyladenosine RNA binding protein F1)
- TOB1 (transducer of ERBB2, 1)
- FOXO3 (forkhead box O3)
- SERTAD2 (SERTA domain containing 2)
- PPM1D (protein phosphatase, Mg2+/Mn2+ dependent 1D)
